Gene list: Genes Down-Regulated In Cysteamine Treated STHdhQ111 Vs Control GSE129143
Species: Homo sapiens
Database: Enrichr library HDSigDB Human 2021
Study: GSE129143
Set type: gene signatures collected for Huntington's disease research
Resource: https://www.hdinhd.org/

Genes (472):
B4GALT6, CDK12, FBXL18, UBR7, CDAN1, GNL3L, SOS1, MED14, XPO7, PTK2, MICALL1, ANKIB1, FANCM, ZYG11B, POLA1, ZNF687, ARHGEF12, MARCHF6, RAD54L2, HIPK1, KIF13B, AXIN1, TRRAP, IPO8, SFT2D2,
OPA1, FBXO10, CEP135, PPFIA1, CLASP1, KANK1, SNX27, PDE4D, ZBTB39, PIP4K2B, ZNF609, RPGRIP1L, HTT, DYNC1H1, KPNA6, CDC42BPA, NSD2, DROSHA, EPN2, ZZEF1, CHD8, LUZP1, ANKRD52, GNPTAB, PRKD3,
LOXL4, DENND4A, ADCY9, BBX, IFT140, LRCH3, GSK3B, TNRC6C, ARFGEF2, HEATR5B, HUWE1, IRS1, AVL9, LRBA, EML6, NEURL4, STK36, NEK9, PTPN21, PDPK2P, SNX19, NIN, SYNE2, CROT, PHF8,
OGFOD1, NPHP1, ANAPC1, UGGT1, USP6, USP24, MAN1A2, KLHL20, ZNF507, ARHGAP31, PKP4, CCNY, LIG3, SPG11, LRRK2, RAB11FIP3, FRYL, EPG5, TMCC2, MANBA, GLYR1, PTPN11, ZMYM4, INTS3, CPD,
UBE3C, ZNF324, ITSN1, RAF1, SBF1, SBF2, ILF3, DLG5, PEX26, PIK3CB, HDLBP, ATXN7, PHC3, CLASP2, RBSN, HMG20A, UBR1, FAM168B, EAF1, ATG13, AAK1, ANO6, CTDSP2, PRRC2B, ZNF652,
RNF216, CBX5, KLHDC10, FUBP3, AKAP11, FAXC, STRN, CYB5D1, FLII, SPIDR, KDM5C, RCAN3, KAT6A, ERC1, LYST, SUPT6H, SLC36A4, KDM4C, SNX29, RBL1, USP34, FANCI, SEC14L1, IFT122, MBTPS1,
PALM2AKAP2, NSD3, FAM20B, ZNF324B, ABL1, NBEA, MAN1B1, DYSF, ATP9B, LCOR, SNX29P2, RGP1, SH3RF1, FBXW11, UBE3B, CEMIP2, SCAPER, KIDINS220, MON2, SEL1L, ATL3, VPS13B, IQGAP1, ARRB1, HIVEP1,
HERC1, IFT56, SPECC1L, KIF15, ERC2, HCFC1, ATXN1L, NF2, NHLRC2, POFUT1, DOCK9, ATRN, ELMOD2, PAK2, ARHGAP21, ATRNL1, HMBOX1, MACF1, WBP1L, GNPAT, GAK, PITPNB, NUP205, CHD9, MTMR6,
GDI1, KDM2A, ERLIN2, TFDP2, PTAR1, GPALPP1, STAG1, CELF1, PDPR, SPTAN1, SLC25A12, ATG2B, PARD3B, MYO9B, NSD1, SENP1, CRKL, FLNB, ACAD11, ATP11A, BAZ1B, MECP2, MED13L, CEP104, NR2C2,
DDX6, TBC1D14, BPTF, ANKRD44, AP2A2, KIF3C, BCAS3, CAMSAP1, MAPKAP1, FBXO42, GTF3C4, BIRC6, ZHX1, UPRT, EXOC6B, ATP10D, SNRNP200, RALGAPA2, TRAPPC11, ABL2, AKAP10, TUBGCP6, DUSP11, PRKACB, KLHL11,
TRAPPC10, NDST1, TTF2, EVC, GOSR1, ARHGAP35, ZC3H12C, EDEM1, BCORL1, SLAIN2, GABPB2, NYNRIN, RIC1, PHACTR2, ABCA3, RNF123, GPAM, TRPM7, APC, RTTN, SRCAP, TMEM127, ADNP, PHLPP1, NBAS,
LTN1, DPP8, CTIF, ATM, LMLN, CEP350, RPS6KA2, ETV3, DEPDC5, TNPO2, NCOA3, POU2F1, OGA, IBTK, COA5, WDFY3, CLEC16A, RAB3GAP1, UTRN, TBC1D9, IPO9, ICMT, ZNF236, USP32, MYOF,
TLN2, PPP6R2, DENND5A, LIN54, BDP1, MOB1A, IRGQ, DENND5B, SECISBP2L, USP6NL, EFR3A, PCNX1, FARP1, KIF1B, PPIP5K2, PKD1, MAP3K3, AGO2, RUBCN, BTBD7, HIPK2, IGF2R, ZCCHC14, ABCA2, FZD6,
AP4E1, ALMS1, VPS13D, AFF1, RABGAP1, NFRKB, TAF2, ARSB, KIAA0232, AQR, ANKFY1, SEPTIN11, FHIP2A, HIF1AN, SMAD5, FARP2, ARNT, MYO1C, SPEN, ZDHHC5, UBR5, MTMR1, BBS9, RPAP1, SMAD4,
ARHGEF11, TSPYL4, TGFBRAP1, CPLANE1, UBR4, HIP1, RAPGEF6, MAP3K7, PCDHGC3, RBM41, ADAM17, PPM1L, GAPVD1, DDI2, LMBRD2, DIP2C, SCYL2, TBC1D1, MTCL2, FKBP15, USF3, UNC119B, DENND4C, VWA8, TRAF3,
ZC3H7B, SLC12A6, UBE4B, TNPO1, INTS7, HECTD1, TOPBP1, SPECC1, PPP6R3, MPDZ, DOCK1, AGL, PIK3C2A, RAB3GAP2, DDHD2, RALGAPB, SH3PXD2A, CBFA2T2, TMEM87B, TRAPPC8, CRY2, PPP4R1, NOTCH2, RAPGEF2, FAM91A1,
OSBPL11, POLR3A, MCM9, MTMR3, PKN1, STK4, AMOTL1, MAST2, AGO1, MAPK14, HERC2, USP31, TLN1, VIRMA, HECTD3, SMARCC1, RNF14, BNC2, PDPK1, CNOT1, KIF3B, PPIP5K1, HLTF, BCR, MBNL3,
AFF4, TJP1, VPS13C, EXOC2, GOLGA3, KDM5D, TANC1, TUT4, GLT8D2, TMPPE, CYFIP1, ZNF106, PCYT1A, PRKD1, ZNF526, DCAF1, PATJ, TTLL5, PRPF8, RAPGEF1, CMTM4, ZBTB40, WDR7, UHMK1, DSTYK,
ATP7A, PRR14L, ATP6V0A2, INPPL1, ARHGEF17, NCOA2, DIP2A, MDC1, DICER1, STAT5B, SBNO1, MTOR, SFMBT1, OTUD7B, HECTD4, SYNJ1, STX17, KNTC1, WDR47, CHMP4C, EDEM3, CDON
